# AB-64-HD87_1uM

Organism: Homo sapiens
Source: Harmonizome dataset NIBR DRUG-seq U2OS MoA Box Gene Expression Profiles
Set type: drug perturbation
Association: gene-drug perturbation associations by differential expression of gene following drug perturbation
Measurement: gene expression by RNA-seq

Dose=1uM (Novartis)

Increased expression (3):
RPS29, RYR2, NDUFS8
